# CRCGN014_HEPG2_24H:L20

Organism: Homo sapiens
Source: Harmonizome dataset Carcinogenome Chemical Perturbation Carcinogenicity Signatures
Set type: small molecule perturbation
Association: gene-small molecule perturbation associations by differential expression of gene following small molecule perturbation
Measurement: gene expression by L1000 assay

[1,1'-biphenyl]-3,3',4,4'-tetramine tetrahydrochloride 19.99 um perturbation at 24 h in HEPG2 (Carcinogenome)

Increased expression (26):
ABHD4, LCN2, EVL, ABCC5, P4HTM, TXNRD1, ABCB6, ATP11B, CBR3, CHN1, UBQLN2, EIF4EBP1, PEX11A, UGDH, CLPX, CXCR4, CYCS, DDIT4, PMM2, GRWD1, AXIN1, CXCL2, MAPKAPK5, IKZF1, MYC,
CBR1

Decreased expression (18):
ST6GALNAC2, ZNF586, CDC20, CD320, NGRN, VAT1, CHMP4B, MRPS2, PCNA, GOLT1B, CASP7, PEG10, RFC2, RNF167, BUB1B, ID2, EGF, PECR
